Organism: Homo sapiens
Source: Enrichr library LINCS L1000 Chem Pert
Set type: genes differentially expressed after treatment with a drug or compound
Resource: https://clue.io/

Up-regulated or higher (171):
ABCA5, ACKR3, AKR1C1, AKR1C2, AKR1C3, ALCAM, ALDOC, AMIGO2, ANXA4, ANXA5, ASAH1, ATF4, ATP6AP2, BEX1, BNIP3L, CALCOCO1, CAMLG, CBLB, CBS, CCNG1, CCNG2, CCPG1, CD55, CDC42BPA, CDKN1A,
CEACAM5, CFB, CPQ, CTSA, CYP51A1, DAAM2, DAB2, DDIT4, DEPP1, DNAJB2, DOCK9, DUSP10, DUSP3, EFNA1, EIF4B, ENO2, ERAP1, ERBB3, F13A1, FADS1, FADS2, FAM50A, FBLN1, FDPS, FGFR2,
FGG, FOXN3, FOXO4, GABARAPL2, GLUL, GNB5, GOLGA8A, GOLGA8B, GRAMD2B, GREM1, GSDMB, GULP1, H2AC6, HBP1, HERPUD1, HLA-B, HLA-E, HMGCR, HMGCS1, HPGD, IDS, IFI6, IFITM1, IFNGR1, IGBP1,
IGF1, INSIG1, IRS2, ISG15, ISG20, ITGB4, KDM3A, KLHL24, LDLR, LPIN1, LYZ, MAF, MAFF, MAGED2, MAP1LC3B, MARF1, MEIS1, MFGE8, MMD, MSLN, MSMO1, MTSS1, MVP, MX2, MXI1,
N4BP2L1, N4BP2L2, NEU1, NFE2L1, NMRK1, NOP53, NUPR1, OAS1, OPTN, ORAI3, P2RX4, PBXIP1, PDGFC, PDK4, PDZK1IP1, PHYH, PIK3IP1, PINK1, PLA1A, PLEKHA5, PSAP, RAB11FIP1, RABAC1, RAP1GAP, RAP2A,
RARRES1, RASSF2, RB1CC1, RPL31, RRAGC, RRAGD, RSRP1, SAT1, SCD, SDCBP, SELENOP, SFXN3, SH3BGRL, SHFL, SLC17A5, SLC30A1, SLC6A8, SNX11, SOX4, SPINK1, SQLE, STXBP1, SULF1, SULT1C2, SYF2,
TFF3, TKT, TMC5, TNFSF10, TPP1, TRIM2, TRIM22, TSC22D3, TSPAN31, TTC3, TUBA1A, TUBB2A, TXNIP, VDAC1, VEGFA, VNN1, WDR45, WDTC1, WIPI1, YPEL5, ZNF277

Down-regulated or lower (158):
AGPAT5, ALDH1A3, ANP32E, APOBEC3B, ASF1B, ASPM, ATAD2, AURKA, AURKB, BARD1, BIRC5, BOP1, BUB1, C1QBP, CCNA2, CCNB2, CDC20, CDC25A, CDC42, CDC6, CDC7, CDCA4, CDCA8, CDK1, CDKN3,
CENPA, CENPN, CENPU, CEP55, CHEK1, CHEK2, CKS1B, CKS2, COTL1, CSE1L, CTNNAL1, DBF4, DDX10, DDX39A, DLGAP5, DONSON, DSCC1, DTL, ENG, EREG, EXO1, EZH2, FABP5, FEN1, FOSL1,
FOXM1, GAL, GINS1, GINS2, H2AX, HJURP, HMGB2, HMMR, HNRNPAB, HPRT1, IFRD2, IGLL1, IPO4, KIF15, KIF18B, KIF20A, KIF23, KIF4A, LIG1, LMNB2, LTF, MAD2L1, MALL, MCM10, MCM2,
MCM3, MCM4, MCM5, MCM6, MCM7, MELK, MKI67, MRTO4, MYBL2, MYCBP, NAT10, NCAPG, NCAPG2, NCAPH, NEIL3, NEK2, NHP2, NME1, NOLC1, NOP16, NOP56, NUP155, NUP205, NUSAP1, ODC1,
OIP5, PA2G4, PAICS, PARP2, PBK, PCLAF, PCNA, PLK1, POLA2, POLD2, POLE3, POLR2I, POLR3K, PRC1, PRIM1, PSME3, PTTG1, RACGAP1, RAD51AP1, RANBP1, RBP1, RFC2, RFC3, RNASEH2A, RPA3,
RRM1, RRM2, RUVBL1, RUVBL2, SHCBP1, SKP2, SMC2, SMC4, SNRNP25, SPC25, SPDL1, SRM, SRSF3, SRSF7, SSRP1, STUB1, SUV39H1, TACC3, TIAM1, TIPIN, TK1, TMPO, TMX2, TOP2A, TPX2,
TRIP13, TTK, TYMS, UBE2C, UBE2S, VRK1, YKT6, ZWINT

Gene set: LJP005 HT29 24H-NVP-AEW541-10
